# GPR179 knockdown 96h A549

Organism: Homo sapiens
Source: Enrichr library L1000 Kinase and GPCR Perturbations
Set type: genes differentially expressed after knockdown, knockout, mutation or overexpression of the named gene
Resource: https://clue.io/

Up-regulated or higher (300):
ABCA11P, ABCC3, ABCC8, ABHD14A, ACTL7A, ACTR5, ADAMTS12, ADRA1A, AGAP2, ALDH8A1, ALPK1, ANAPC2, APOL6, APTX, AREG, ARHGAP4, ARSD, ASB8, ASIC2, ASPH, ATP5F1D, ATP6V1B1, AZI2, BCL2, BCL2L10,
BMPR2, BOLA1, BRIP1, BRSK2, BTF3P11, C19orf73, CABP2, CACNB2, CADM3, CADPS, CAMK2A, CASP2, CBARP, CCDC33, CCDC40, CCDC87, CD2BP2, CD68, CD80, CDADC1, CDKN2C, CENPI, CHAT, CHST4, CHST8,
CMTR1, CNIH1, COA4, COPS4, COX5A, CRTAC1, CRYBB2, CSNK1G1, CSTB, CTAG2, CTSB, CYSLTR1, CYTH2, DAPP1, DBF4B, DCTPP1, DGCR2, DIO2, DISC1, DNAJC17, DNAJC6, DOT1L, ECSIT, EDNRA, EEF2,
EIF4E2, EIF5A, ENOSF1, ENPP1, EPS15L1, EWSR1, EXOSC1, EXOSC2, EXTL3, F11R, FABP3, FADS2, FAIM2, FAM90A1, FARS2, FASTKD3, FBXL18, FBXL8, FH, FKBP14, FKBP4, FKBP5, FSTL4, G6PC2, GABRD,
GAST, GBX1, GGPS1, GNB1L, GNRH2, GON4L, GPR161, GPR162, GPR21, GRIK5, GRIN1, GSTM1, GYPE, H2BC21, H3-4, HAMP, HAPLN2, HAUS7, HBBP1, HCFC1, HNRNPF, HOXA6, HPS6, HSD17B2, HSPB2,
IARS1, IDH2, IDS, IFNAR2, IGSF9B, IL12B, IL25, INO80D, INPP5E, INSRR, INTS1, IQGAP1, ITSN1, JAG2, KCNA6, KCNQ3, KCNS1, KDM8, KDSR, KIF25-AS1, KIR2DL4, KIR3DL3, KLF3-AS1, KLHDC2, KLHL22,
KMT2D, LANCL2, LDB1, LDOC1, LMX1B, LOC100130741, LOC100131510, LOC100134713, LOC155060, LOC220077, LSM12, LZTS1, MADD, MAP2K2, MAP2K7, MAPKAPK5-AS1, MC1R, MC3R, MDFI, MECP2, MED20, MED22, MED27, MGC2752, MIA3,
MIER2, MIR622, MMP24, MORC2, MRAS, MRPS18A, MRS2, MRTFA, MTNR1A, MTRF1L, MUM1, MYLK, MYOC, NAGA, NDUFV2, NECTIN2, NEIL1, NEUROD6, NGDN, NIPBL, NKAPD1, NOP10, NOS1, NR1H2, NR2F6,
NRIP2, OR10H3, OR2B2, OSBPL10, OSM, P2RY4, P2RY6, PARVB, PAX3, PCDH11X, PCDHGA9, PDE4A, PDHX, PDX1, PF4V1, PLA2G1B, PMEPA1, PNPLA2, PODNL1, POLI, POU4F2, PPP1R37, PRAMEF10, PRAMEF11, PRAMEF12,
PRKCB, PRPH2, PRR14, PTGES, PTPRU, RAB40AL, RAC1, RAP1GAP, RARS1, RBM41, RBX1, RPL14, RPL37A, RPL7, RPP40, RPUSD2, RUSC2, S100A5, SCAI, SCNN1A, SCYL3, SDF2L1, SERPINA3, SGK1, SH2B2,
SHC3, SHH, SIGLEC9, SLC10A2, SLC17A7, SLC2A6, SLC35E1, SLC39A9, SLC43A3, SMC5, SNCB, SPACA9, SPIN1, SPTB, STAT5A, SUMO4, TAB1, TASL, TBX10, TCP10L, TEX13B, TF, TGS1, THAP4, THPO,
THRA, TMEM187, TMEM74B, TRIP11, TRMU, TSPAN8, TTC38, TTLL5, TUBA3C, TXNIP, UBE2L3, ULK2, USP22, VAX2, VCX2, VIPAS39, VPS28, YIPF4, ZC3H7B, ZNF205-AS1, ZNF234, ZNF335, ZNF613, ZNF768, ZNF778

Down-regulated or lower (300):
ABCA12 ACADVL ACSBG2 ACSM1 ACVR1B ADAM30 ADAM3A ADAMTS6 ADCY10 ADGRE1 ADM ADRB3 AKR1B1 AMBN AMIGO2 ANKRD1 ANKRD26 ANXA2 ANXA7 AQP2 ARHGAP24 ARHGAP33 ARID3B ARL2 ARPC5
ATG101 ATP10D ATP1B1 ATP2A1 ATP5ME ATP6AP1 AVL9 BAZ2A BCORL1 BMP6 BMPR1B BNIP1 BOK BUB1 CAB39 CACNG2 CAND2 CAV1 CBL CCDC9 CCNT2 CCT5 CD207 CDH20 CDK18
CDK5 CEBPB CLTCL1 CMA1 COASY COLEC12 COX10 COX8A CREB1 CT55 CTLA4 CYLC1 CYP4F3 DCTN2 DDAH1 DDB2 DDX47 DHX57 DIAPH2-AS1 DIPK1A DMWD DOCK9 DOK4 DPYSL2 DPYSL4
DR1 DVL1 DYRK1A EEF1A2 EIF2B1 EIF3K EIF4G2 ELOVL1 EMSY ENOPH1 FAM110D FAM168A FGF6 FLJ11710 FPR2 GABPB1 GABRQ GATAD1 GFI1 GJA1 GJC2 GLRX5 GP6 GRAP2 GRM4
GTF2A1 GTF2H1 GUCY2D H3C2 HARS1 HLCS HMGXB3 HNRNPDL HRH3 HSPA9 HTN1 HTR3B HTR4 HYI IDH1 IER3 IFNA10 IFNA8 IGL IL21 IL2RG INHBC ITGA7 ITGAE ITGB5
ITSN2 KCNC2 KCNH6 KIAA0930 KLRG1 KPNA5 KREMEN2 KRT23 KRT81 KRTAP5-9 LDHB LGALS13 LGALSL LGI2 LILRA3 LOC399904 LRAT LRRFIP2 LYPLA2P1 MAB21L4 MAGEL2 MAP3K14 MAP6D1 MAST2 MAX
MCF2 MEP1A METTL16 MEX3C MFN2 MGC4859 MLX MRPL13 MTMR14 MTNR1B MTOR MYD88 NAA16 NACA2 NCBP1 NDUFA2 NDUFA9 NME1 NOC4L NOP14-AS1 NPAT NPHP4 NPTX2 NT5M OR5I1
OSBPL3 OTOF OXA1L PAAF1 PAK2 PAK4 PAK5 PAPSS2 PC PCDH1 PDGFRB PDIA2 PEG10 PELI2 PEPD PFKFB3 PFN1 PGAP6 PGRMC1 PHKA1 PIDD1 PIWIL1 PLA2G3 PLEKHA5 PLK4
PLSCR4 POMT1 POU6F1 PPIB PPP2R5A PRKAR2B PRKCA PRKN PRKY PROCR PSMC2 PUF60 RAB2A RABL3 RAD51AP1 RAG2 RAN RASGRP2 RECK REEP2 RGCC RGS9 RND3 RNF126 RNF141
RNF208 RNF40 RNMT ROBO4 RPL39 RPS4Y1 RRH RRP12 SARAF SCGB1D2 SCGB2A1 SDC1 SELE SENP6 SEPHS1 SFRP5 SIGLEC6 SIRPB1 SLC25A37 SLC25A40 SLC38A1 SLC7A5 SLC9A5 SMCP SMURF1
SNTA1 SON SPTBN1 SRSF7 SSTR1 STAB1 STOML2 STUB1 STX6 SYT11 SYT5 TAS2R14 TBL1Y TCF15 TIAM2 TIMELESS TIMP1 TLK1 TM9SF4 TMC5 TMEM238L TNFRSF10C TNIP3 TOP3A TRA2B
TRAP1 TRIM37 TSPAN3 TTC22 TUBA8 TYMS TYRO3 UBOX5 UCHL1 ULBP1 USP25 USP39 UTP20 VAC14 VIM VPS26C VPS50 WEE1 WHRN YY1AP1 ZBTB17 ZBTB48 ZBTB7C ZCCHC4 ZNF609
